# Experiment Mcf-7 Molecule Zna GSE59251 1

Organism: Homo sapiens
Source: Enrichr library RNAseq Automatic GEO Signatures Human
Set type: genes differentially expressed between conditions of a GEO RNA-seq study

Up-regulated or higher (250):
AOX1, MACC1, RASD1, FAM217B, CLIP1, CPSF6, CYP1A1, NBPF1, RRP12, SYNM, MBNL1, DIO2, ZNFX1, THBS1, TENT5A, PALLD, NT5C2, TUBGCP5, IBA57, PPP1R15B, SNX5, NR3C1, FGFR2, BRIP1, NEDD9,
WDR43, GRHL1, ZNF91, COA7, BPTF, ITGB8, ARHGAP5, KLHL5, BCLAF1, OTUD4, DDX42, CCAR1, EPC1, AJUBA, RIOK1, ABCC2, UBTF, U2SURP, INPP4B, NUFIP2, SLC38A1, ATP2B1, DDI2, ZNF551, GTF2A1,
TENT4B, GRHL3, FAM222A, MB21D2, ANLN, LANCL2, NCOA5, ARHGAP29, GLDN, RC3H1, AHR, REL, UTP20, NUCLEOLIN, SRXN1, UTP25, PRP4K, ATXN7L2, OGA, ZFAND5, WASHC4, WDR3, BRCA2, EFNB2, WDR73,
GCLC, GPAT3, RND3, PRSS23, RBM12, COBLL1, SMCHD1, GEN1, ZNF24, RRS1, GXYLT1, PAXBP1, BRD2, BMPR1B, IL6ST, DDX21, PSPC1, ARAP2, SLC7A11, ZNF770, SOCS4, NOP2, HSPB8, SRSF2, CCN1,
PURB, SEC31A, NFKBIA, CEMIP2, INTS6, NIP7, POLR1G, ALDH1A3, MYOF, ZNF12, DNAJC2, CCN2, PUS7, ZNF146, CLIP4, TSEN2, AMD1, COL12A1, MAK16, NUAK1, PCF11, PDPR, ICE1, CHD1, SGMS2,
TMEM168, DYRK2, SYTL2, P2RY11, DUXAP9, HEATR6, MEGF9, DHX33, MAN1A2, PHLPP2, MAP4K5, SLC7A5, RBMX, DGCR8, TXLNG, ZFX, ZBTB35, PLAGL2, MT2A, SLC16A6, PUS1, QTRT2, XPO4, INTS7, NFE2L2,
NOL8, SDAD1, NOLC1, MT1X, SFPQ, A2M, SLC30A6, METTL1, RHOBTB3, SYTL5, ATAD2, AHCTF1, CNOT4, SLC30A1, MAP3K14, RIF1, TIMP3, SENP6, ATP2A2, FUS, CACHD1, RPS6KA3, URB2, LARP4, TWNK,
UTP14A, SEMA3C, BIRC3, FUT9, ENC1, MCL1, DPH2, TUFT1, CLSPN, EPC2, E2F3, TGS1, TRMT61A, TDG, KDM2A, WDR75, SYNCRIP, SCAF8, CHSY1, STC1, RBBP6, GLCCI1, NUP153, TMEM131L, ZNF800,
DKC1, EWSR1, RBAK, PIGW, SP2, NIFK, RANBP2, KLHL42, AMOTL2, MED13, ALDH1L2, SRSF6, CLDN1, TXNRD1, RESF1, ZNF26, NOP58, POLR1C, BMS1, RRN3, FAM13B, USP37, ESF1, TNPO1, UGDH,
TMEM45A, MAT2A, FAF2, HEATR1, ST3GAL1, CTCF, NSUN2, FIGNL1, LRRC58, ADGRG6, EIF3A, PMM2, APPL2, CAMSAP2, LRRC8B, CYP1B1, ZNF518A, SF1, TGFB2, CRISPLD2, TASOR2, PRPF39, RBL1, PAK2, STXBP5

Down-regulated or lower (250):
ABCG1, AC007325.4, AGAP2, AIP, ALDH4A1, AP2A1, ARAP1, ARL17A, ARMCX2, ARMCX6, ATP2A3, ATP6AP1, B4GAT1, BCAS3, BEX3, BIVM, BSPRY, BTBD8, BTG2, C12orf57, CACNB3, CAMK2N1, CANT1, CAPN1, CAT,
CBFA2T3, CCDC102A, CCNG2, CD9, CDK5, CDKN1A, CDKN2C, CMBL, CORO1B, COX14, COX7A2, CRIP2, CRYL1, CXXC5, DAB2IP, DAXX, DBNL, DBP, DDAH2, DDIT4, DDT, DEDD2, DEGS2, DNAJC22, ECH1,
EFNA3, EPHB4, ESRP1, ETNK2, FBXL16, FBXL19, FBXO6, FHOD1, FKBP8, FLOT1, FLOT2, FTL, FXYD3, GABARAP, GABARAPL2, GATA2, GIT1, GMIP, GMPR2, GNB2, GPR160, GPX4, GRB7, GRN, GTF2IRD1,
H1-0, H1-10, HMGN4, HPS3, HTRA2, ICAM3, ID2, IGFBP2, IGFBP4, INO80E, ISCA2, ITPKB, IVNS1ABP, JADE2, KCTD21, KLC4, KRT18, KRT19, LAMTOR4, LDAF1, LMBRD1, LNX1, LRRN2, LYPLA2, LZTS2,
MAF1, MARCHF9, MARK4, MINDY1, MIR1199, MMP15, MPST, MRPL41, MSRB1, MTFP1, MVD, NDRG3, NDUFA1, NDUFB10, NDUFB9, NECTIN2, NEURL1B, NHERF2, NR4A1, NRM, NUDT14, NUDT22, NXPH1, NXPH4, ORAI3,
PACSIN3, PAGR1, PALM, PCDH1, PCGF2, PFKFB3, PGPEP1, PHF1, PHF21A, PHLDA3, PHLDB1, PHLDB3, PIK3R2, PKN1, PLCB3, PLD3, PLEKHA2, PLIN3, POLR1H, PPIC, PPP1R18, PPP1R9B, PPP2R5D, PRKCD, PRKD2,
PTPN6, PXMP4, RAB1B, RAB29, RAB3D, RAB5B, RAB9B, RALB, RAP1GAP, RBM42, RGS19, RNF5, RNF8, ROMO1, ROR2, RP1-152L7.5, RPL13, RPL17-C18orf32, RPL18A, RPL27, RPL36, RPLP1, RPS10, RPS12, RPS19,
RPS21, RPS29, RPS6KA1, S1PR5, SAMD11, SAP30L, SCD5, SDC1, SERPINH1, SFN, SHISA5, SLC17A5, SLC25A1, SLC25A11, SLC25A6, SLC35C1, SMIM29, SMIM3, SNRPD2, SOX12, SPC24, SPDEF, SPINT2, SPR, SRRM3,
SSR4, STARD10, STARD3NL, SUCLG1, SYNGR2, SYT17, TCEAL1, TEAD3, TFF3, TGIF2, THAP11, THOC6, THYN1, TLE5, TM7SF2, TMEM102, TMEM106C, TMEM121, TMEM141, TMEM219, TMEM229B, TMEM9, TMPRSS2, TMT1A, TRAPPC6A,
TSC22D3, TSC22D4, TSPYL4, TTC33, TTC9C, TXNIP, TYMS, UBE2SP2, UBL4A, UPK2, USP35, VAMP8, VASP, VPS37D, WBP1, WNT6, XBP1, XYLT2, ZBTB4, ZDHHC12, ZMYM3, ZNF219, ZNF467, ZNF524, ZNF821

Study: GSE59251
